Gene set: BD-85-IA32_0.1uM
Species: Homo sapiens
Database: Harmonizome dataset NIBR DRUG-seq U2OS MoA Box Gene Expression Profiles
Description: Dose=0.1uM, 1-{(S)-3-[3-(4-Chloro-phenoxy)-azetidin-1-yl]-1-hydroxymethyl-propyl}-3-(5-ethyl-2-methyl-2H-pyrazol-3-yl)-urea, Chemokine CCR3 Antagonists targeting CCR3 (Novartis, 10287886)
Link: https://pubchem.ncbi.nlm.nih.gov/compound/10287886
Set type: drug perturbation
Association: gene-drug perturbation associations by differential expression of gene following drug perturbation
Measurement: gene expression by RNA-seq

Increased expression (12):
RPS2, FTL, PPP1R14B, SH3BGRL3, MT1E, MT2A, TXNRD2, CDC42EP1, TAGLN2, RPL29, RPL4, NME4

Decreased expression (17):
- MAGED1 (MAGE family member D1)
- UBE2C (ubiquitin conjugating enzyme E2 C)
- LAMTOR4 (late endosomal/lysosomal adaptor, MAPK and MTOR activator 4)
- RPS3 (ribosomal protein S3)
- C12orf57 (chromosome 12 open reading frame 57)
- TNNI3 (troponin I3, cardiac type)
- COX8A (cytochrome c oxidase subunit 8A)
- RPL18 (ribosomal protein L18)
- RPS5 (ribosomal protein S5)
- ZNF90 (zinc finger protein 90)
- MYL6 (myosin light chain 6)
- RPS28 (ribosomal protein S28)
- MFAP2 (microfibril associated protein 2)
- SDHAF2 (succinate dehydrogenase complex assembly factor 2)
- NDUFS2 (NADH:ubiquinone oxidoreductase core subunit S2)
- ERG28 (ergosterol biosynthesis 28 homolog)
- KRT17 (keratin 17)
